Organism: Mus musculus
Source: Enrichr library RNA-Seq Disease Gene and Drug Signatures from GEO
Set type: genes differentially expressed between conditions of a GEO RNA-seq study
Resource: http://www.ncbi.nlm.nih.gov/geo/

Up-regulated or higher (497):
Vxn, Armh4, Aak1, Abhd2, Acap3, Acin1, Aco2, Acsbg1, Actg1, Adam10, Adam12, Adam9, Adgrg1, Adgrl1, Adgrl2, Adipor2, Adora1, Aff4, Agap1, Agap2, Ago2, Ahcyl2, Akap11, Aldoa, Amotl1,
Ampd2, Anapc1, Ank2, Ankrd17, Ankrd50, Apc, Apln, Aplp2, App, Arap2, Arf1, Arf3, Arhgap35, Arhgef12, Arid1a, Arid2, Arl6ip1, Armcx4, Arnt2, Arpc5, Astn1, Atad2, Atf4, Atp13a3, Atp1a1,
Atp1b1, Atp2a2, Atp5f1b, Atp6v1a, Atrx, AW549877, Baz1b, Bex2, Birc6, Bmpr1a, Bmpr2, Bpnt1, Bpnt2, Bptf, Brd2, Brinp2, Cadm4, Calm2, Calu, Camk2b, Camsap2, Cbfb, Cbl, Ccnd1, Ccnd2,
Ccnd3, Ccser2, Cct8, Cd24a, Cd81, Cdc42se1, Cdc42se2, Cdc50a, Cdk2ap1, Cdk5rap2, Cdon, Cdr2l, Celf2, Cenpf, Chd4, Chd6, Chd7, Chst11, Cic, Ckmt1, Clasp2, Cltc, Cnot1, Col11a1, Copa,
Cpe, Cpeb4, Crebbp, Csde1, Csnk1a1, Ctdsp2, Ctnnb1, Ctnnd1, Ctnnd2, Cx3cl1, Cxadr, Nopchap1, Dact1, Dcaf7, Dchs1, Dclk1, Dcp2, Ddx3x, Ddx5, Ddx6, Dennd2a, Dennd5a, Dhx9, Dlg4, Dmxl1,
Dmxl2, Dner, Dnmt1, Dnmt3a, Dock1, Dock10, Dot1l, Dscam, Dst, Dtna, Dusp11, Dusp6, Dync1h1, Dzip3, Eeig1, Efs, Egr1, Eif3a, Eif4a1, Eif4g2, Elavl1, Elmo1, Elovl5, Ep300, Ep400,
Ephx1, Epn2, Etv1, Etv5, Ewsr1, Fasn, Fat1, Fbn2, Fbxw11, Fchsd2, Fez1, Fgfr1, Fkbp1a, Fmn2, Fmr1, Gabrg1, Ganab, Gapdh, Garem2, Gbf1, Gcn1, Glg1, Glul, Glyr1, GM10718,
GM10719, GM10800, GM10801, Atp6-ps, Uba52rt, Gm29216, Gnai2, Gnas, Golph3, Gpm6a, Gria2, Grm5, Gsk3b, Gtf3c1, Gtf3c2, H2az1, H3f3a, H3f3b, Hap1, Hcfc1, Hdac5, Hectd1, Herc2, Hif1a, Hip1,
Hipk2, Hmgb2, Hnrnpa2b1, Hnrnpk, Hnrnpu, Hnrnpul2, Hsp90ab1, Hspa4, Hspa8, Huwe1, Igf1r, Igfbp2, Igfbp3, Insr, Irs2, Itga8, Itgb1, Jak2, Jam2, Jam3, Jmjd1c, Kat6a, Kcnd2, Kif13a, Kif5b,
Klf10, Klf3, Klhdc10, Kmt2a, Kremen1, Lama4, Lamc1, Laptm4b, Lars2, Ldhb, Lima1, Lin7c, Lmo4, Lratd1, Lrig1, Lrp1, Lrrc58, Lrrn1, Macf1, Maged1, Map2, Map2k1, Map2k4, Mapk1, Mat2a,
Matr3, Mbnl1, Mbnl2, Mcm2, Mcm5, Mcm7, Mdh1, Med13, Med14, Megf11, Megf6, Mest, Metap2, Metrn, Mib1, Mki67, Mlec, Morf4l1, Morf4l2, Mprip, Mrfap1, Msi2, mt-Co1, mt-Cytb, Mtss1,
Mtss2, Mycbp2, Myo5a, Nap1l5, Nav1, Nav2, Nbea, Ncald, Ncan, Ncor1, Ncor2, Ndufc2, Neto2, Nf1, Nfe2l1, Nfib, Nipbl, Nnat, Npc1, Nptn, Nrxn1, Nrxn2, Nsd1, Nucks1, Numa1,
Odc1, Oga, Ogt, Oxr1, Pbxip1, Pcdh10, Pcdh11x, Pcdh17, Pcdhgc3, Pcm1, Pdlim5, Pebp1, Peg10, Peg3, Pgam1, Pgap1, Pgk1, Pik3r1, Pik3r3, Pkd1, Pkia, Pkm, Plcb3, Plk2, Plxna1,
Plxna2, Pnma8b, Polr2a, Pou3f1, Pou3f3, Ppp1r12a, Ppp1r16b, Ppp2ca, Ppp3r1, Prex1, Prkar1a, Prkcb, Prnp, Prpf8, Prps2, Prrc2a, Prrc2b, Prrc2c, Psat1, Psmb7, Psme4, Pten, Ptma, Ptprd, Ptprg,
Pum2, Purb, Rab31, Rab3b, Rab3gap2, Rac1, Ran, Ranbp2, Rapgef2, Rasal2, Rassf3, Rbbp7, Rcc2, Repin1, Rev3l, Rfx4, Rmnd5a, Rnd3, Rnf4, Rock2, Rpl13a, Rpl4, Rps15a, Rrbp1, Rrm2,
Rtcb, Sapcd2, Sbno1, Schip1, Scrn1, Sdcbp, Sec11c, Sec61a1, Sema6a, Serinc1, Serinc3, Serinc5, Serpine2, Sesn2, Setd5, Sf3b1, Sfpq, Sh3bgrl, Sh3pxd2b, Sik3, Sipa1l1, Sipa1l2, Slc12a2, Slc22a17, Slc25a5,
Slc38a1, Slc38a2, Slc38a6, Slc39a7, Slc4a7, Slc6a1, Slc6a11, Slc6a6, Slc7a5, Smarca5, Smg1, Snrnp200, Snx25, Son, Sorcs1, Sox11, Sox9, Spag9, Spen, Spred1, Spry1, Spry4, Sptan1, Srebf1, Srgap2,
Srrm2, Stard13, Strn4, Suz12, Tacc2, Tagln3, Taok1, Tbc1d1, Tcf12, Tcf25, Tdrd7, Tead1, Tet3, Tjp1, Tle4, Tln1, Tmem131, Tmem35a, Tmem59, Tmem63b, Tmx4, Tnc, Tnik, Tnpo1, Tnrc6b,
Tns3, Top2b, Tpr, Tpt1, Traf3, Trib2, Trio, Trip12, Trp53bp1, Trp53i11, Trrap, Tspan3, Tspan7, Tspyl4, Ttc3, Ttyh3, Tuba1b, Tubb2a, Tulp4, Tusc3, Txlna, Uba1, Ubb, Ubqln2, Ubr3,
Ubr4, Ubr5, Uqcrh, Usp19, Usp24, Usp7, Usp9x, Vav3, Vdac2, Wdfy3, Wdr6, Wnk1, Xylt1, Ywhah, Zbtb20, Zcchc12, Zfp365, Zfr, Zmat3, Zmiz1, Zswim8, Zwint

Down-regulated or lower (497):
Smoc1, Adcyap1r1, Rpl30, Metap1, Mapk8ip1, Ednrb, Nsdhl, Timp4, Cttn, Hspd1, Rpl32, Rpl22l1, Ikzf5, Sfxn5, Tfdp1, Anp32b, Oxsr1, Nap1l1, Agpat3, Jpt2, Smarce1, Ptprz1, H2az2, Hsp90aa1, Vps36,
Gm4294, mt-Atp6, Fktn, Ubc, Rplp1, Ccdc88a, Tcp1, Fam168a, Hnrnph1, Tmem65, Acat1, Zcchc24, Slc22a23, Macroh2a1, Gm28661, Samd4b, Fkbp9, Zbed4, Aldoc, Ireb2, Plpp3, Id2, Sez6l, Mvk, Alg14,
Fdps, Slc39a10, Rpl6, Tgfa, Kcnj10, Tpm4, Sumo2, Arl5a, Sdc3, Cd63, Kctd3, Sem1, Nme2, Qdpr, Rps2, Scg3, Ctsb, Cyb5a, Rpl10, Zfp281, Scd2, Aldh7a1, Ddah2, Ckb, F2r,
Heatr5a, Mmp15, Nadk2, Rps28, Dscaml1, Rps8, Csrp1, Llgl1, Rpl19, Gpr37l1, Sparc, Cnp, Ppp1r14b, Cdc42ep4, Rpl35rt, Lfng, Srd5a1, Mettl9, Klhl5, Zdhhc2, Thra, Chfr, Elfn1, Rpl8, Rps16,
Hsd17b12, Lgals1, Tnfrsf19, Paics, Ndc1, Npm1, 4833439L19Rik, Syt11, Otud6b, Hspe1, Nabp2, Acat2, Natd1, Prelid1, Snrpe, GM20390, Sh3bp4, Midn, Hsd17b4, Rassf2, Laptm4a, Tmed7, Vdac1, Ado, mt-Nd3,
Prkd3, Hmgb1, Arpc3, Cdv3, Pea15a, Ppp3ca, Got2, Arvcf, Gna12, Atxn10, Pdcl, Mob1a, Ckap2, Apba2, Rpl10a, Rpl27, Kpna2, Bdh1, Rpl39, Rps7, Ttyh1, Rps4x, Sox4, Gm5641, Cldn11,
Cxcl14, Add3, Carm1, Gcsh, Aco1, Tmpo, Add1, Spon1, Asah1, Kcnd3, Prkar2a, Gm2a, Tor2a, Nkd1, Pitrm1, Ctbp1, Rnft1, Abce1, Fgfrl1, Brd1, Gm9794, Trp53inp2, Klc1, Qki, Kras,
Ctnnbip1, Ptn, Stmn3, Twf1, Gyg1, Ranbp9, Atp5f1a, Gsn, Hnrnpc, Mmd2, Slc49a4, Mon1b, mt-Co2, Gjc3, Olig2, Marcks, Pgd, Lss, Rpl26, Cacng4, Pygo2, Eef1a1, mt-Nd4, mt-Co3, Pdha1,
Dpysl4, Agfg2, Aif1l, Enc1, Cpped1, Rps19, Epb41l3, Rpl22, Mex3d, Klf6, Egln1, Senp2, Tuba1a, Nedd4, Fgfr3, Sfr1, Cd9, Arl2bp, Dhx33, Snx6, Cldnd1, Vdac3, Tmeff1, Stard4, Ldlr,
Arl8a, Sox10, Aacs, Klf13, Ctxn1, Ctsd, Polr2f, Topbp1, Ulk2, mt-Nd5, Ppia, Cdh2, Map1a, Slc1a3, Atp1a2, Ptpn9, Ybx1, Hepacam, Ei24, Eef2k, Gstm1, Ina, Rpl9, Ascl1, Marcksl1,
Trim9, Zfp24, Oxct1, Rpl3, Nsd2, B3gat1, Homer2, Hmgcr, Tmed2, Il6st, Nasp, Fabp5, Mthfd2l, Rps7-ps3, Rtn3, Tubb5, Ankrd13a, Vim, Gmfb, Tkt, Sparcl1, Sez6, Tcf4, Sox12, Rhoa,
Pitpna, Idh1, Dck, Rps12, G3bp2, Hint1, Rhoc, Klhl13, Npc2, Pmvk, Ptms, Rps27a, Dynlt1b, Kpnb1, Slc6a9, Top2a, Kcnip3, St6gal2, Psip1, Acss2, Impdh2, Nono, Pdia6, Dars1, Rpl35,
Polr3k, Rpl36a, Rps6, Olig1, Pafah1b2, Atp1b2, Mtdh, Mapre1, Glo1, Col27a1, Canx, Cyb5r3, Rab10, Nptxr, Csnk1g3, Fus, Pip4k2b, Scd1, Dcc, Myef2, Cbx3, Rtn4, Coxfa4, Acox1, Nudt4,
Stmn1, Rdh11, Wnt7b, Stk25, Gng10, Jpt1, Rps23, Ccng1, Idi1, Acly, Dstn, Rpl14, Rpl34, Cul4a, Cdc42, Psma2, Rasl10b, Vopp1, Dbi, Mtmr10, Git2, Clstn1, Ing1, Tagln2, Ctnna1,
Sh3d19, Psma4, Psap, Ugdh, Cnn3, Acsl4, Fdft1, Racgap1, Ndrg2, Abhd17b, Hmgcs1, Plxnb3, Shisa4, Itgb8, Cdh10, Hmgb3, Ppp2r2b, Egfr, Dynll2, Yaf2, Ptprf, Vcan, Akirin1, Tsc22d1, mt-Nd1,
Nudcd2, Plk4, Acap2, Leng8, Arhgdia, Eef1g, Tubb6, Zfp2, Gatm, Pcbp4, Rps14, Pclaf, Mvd, Ptp4a2, Maz, Capn2, Gm15500, Tmsb10, Lpcat1, Tmem44, Vps35, Pcbp2, Cotl1, Dip2a, Elovl6,
mt-Nd2, Chrna4, P4hb, Kpna1, S100a10, Ccnb1, Nras, Rrm1, Slc30a4, Tmod2, Eef1b2, Ywhaq, Ivd, Arhgap33, Rpl5, Nusap1, Stk39, Timp3, Dbn1, Ipo5, Rnd2, Lhfpl3, Rpl23, Ntrk2, Rps13,
Cracd, Rplp0, Chmp5, Kmt5a, Tril, Rps24, Arhgap11a, Tm7sf2, Slc25a23, Rpl11, Dbx2, Sh3glb1, Fubp3, Gpr17, Rps9, Apoe, Cspg5, Prc1, Acot1, Msmo1, Tmem94, Lasp1, Tubb2b, Dbt, Hmgn2,
Ywhag, Rpl24, Papss1, Ndfip2, Tle5, Rpl15, Mapt, Rlbp1, Gtf2e2, H1f0, Arf6, Rala, Usp1, Crmp1, Gpm6b, Tnpo3, Cyp51, Mtch1, Cadm2, Nell2, Slc35e1, Dhcr24, Cyb5b, Shmt2, Ap2m1,
Rundc3a, Yeats4, Tpx2, Pid1, Kcna6, 5031439G07Rik, Ammecr1l, Lix1l, Actb, Glud1, Tmod3, Kidins220, Mras, Psma3, Adh5, Fabp7, Rgma, B3gat2, Rap1gap2, Rpl31, Osbpl11, Rcn2

Gene list: Klf6 Immature oligodendrocytes Silenced GSE79244
Study: GSE79244
